# Analysis Lncrnas Macrophages GSE129961 1

Organism: Mus musculus
Source: Enrichr library RNAseq Automatic GEO Signatures Mouse
Set type: genes differentially expressed between conditions of a GEO RNA-seq study

Up-regulated or higher (250):
1810049J17Rik, 1810055G02Rik, 2810047C21Rik1, AA986860, Acot7, Acsbg1, Adat3, Adnp, Alg1, Alkbh6, Anxa11, Ap1m1, Ap1s3, Ap4s1, Asns, Atf7ip2, Atp9a, Atxn7l3b, AW822252, B230307C23Rik, B430218F22Rik, B430305J03Rik, B930094E09Rik, Bbip1, Bbln,
BC004004, Borcs5, Brms1, Calm3, Ccdc124, Ccdc180, Cd300e, Cd300ld4, Cdk14, Cfap74, Cfap91, Clptm1l, Cntrl, Col4a2, Coro1a, Cox8a, Cpne8, Cpt1a, Cry1, Cryab, Ctu1, Ddost, Dhrsx, Dnajc17, Dner,
Dpp10, Dusp4, Dynlrb1, E2f4, Eif2b5, Elob, Eloc, Eps8l1, Erap1, Ercc1, Erdr1x, Exosc3, F11r, Fam204a, Fam43a, Fbl-ps2, Fcho1, Fhod3, Fktn, Flna, Focad, Gars1, GM10040, Gm10132, Gm10780,
Gm11189, Gm11331, Gm11425, Gm11960, Gm12161, Gm12182, Gm12183, Gm13340, Gm13341, Gm14410, Gm14419, Gm14443, Gm14735, Gm14760, Gm15725, Gm20482, Gm20517, Gm20768, Gm21742, GM21897, Gm2223, Gm2546, Gm26558, Gm27029, Gm28041,
Gm28362, Gm29609, Gm29666, Gm3436, Gm37988, Gm38158, GM42641, Gm43191, Gm4335, Gm43540, GM43738, Gm44715, Gm45015, Gm4540, Gm5637, Gm6136, Gm7887, Gm8181, Gm9887, Grk1, Gtf2h5, Gtf2ird2, H13, H2-M2, H2aj,
H4c16, Hacd1, Herc2, Htt, Hyou1, Id1, Ifi27l2a, Igsf11, Immt, Ints1, Itgb7, Kctd13, Lars2, Lrba, Macf1, Mettl14, Mid1, Mif, Mocs3, Morn2, Mrpl17, Mrpl20, Mrpl53, Mrpl54, Mrps18a,
Mrps22, Msi2, Mtrnr2l7, Mycbp2, Mydgf, Nadk, Nanp, Nap1l2, Ndufa11, Ndufa7, Ndufab1, Neurl3, Noazfp, Nopchap1, Notch4, Nrap, Nup210l, Ostc, Ostf1, P2ry10, Pam16, Pcdhga12, Pdgfb, Pdlim7, Pfn1,
Piezo1, Pin4-ps, Pip5k1b, Pmepa1, Pogz, Pole4, Polr2k, Prelid3b, Psmb3, Ptges3-ps, Rab11b-ps2, Rab3gap1, Rad52, Ranbp3, Rbck1, Rbx1-ps, Rdh5, Rnf17, Rnf225, Sag, RP24-77E13.10, RP24-77E13.4, Rslcan18, Sec61g, Secisbp2,
Sema3c, Sema6d, Senp1, Sez6l2, Sfi1, Sfn, Sh2d5, Siah1b, Slc10a7, Slc15a2, Slc38a6, Smad2, Smad7, Smarcb1, Snx22, Srprb, Srsf3-ps, St3gal5, Sult6b1, Taf10, Tamalin, Tarbp2, Tas1r3, Tbata, Tbce,
Tbrg1, Tigar, Timm13, Tmed9, Tmeff1, Tmem160, Tmem258, Tmsb10b, Tmsb4x, Tnfrsf11a, Trdmt1, Trir, Ube2d-ps, Uchl1, Upf3a, Utp11, Vegfc, Vmn1r58, Wdr31, Xlr, Xlr4a, Yif1a, Zbtb45, Zfp622, Zfp783

Down-regulated or lower (250):
Lifr, Ednrb, Klhl7, Ctsb, Rpl17-ps9, Rps13-ps2, Cd200r1, Gm21370, Igsf3, Gje1, Nradd, Zfp493, Bcam, Ethe1, Gm10221, Tnk2, Tmem9, Dync2li1, Adamtsl5, Gpx3, Serpine2, Rsph9, Gm38317, Pbx1, Emb,
Lgr4, Itga1, Entpd1, Selenbp1, Map4k2, Ptpn9, Ggt5, Epha5, Mgst1, Zfp951, Pcnp, Cyp4x1, Gpnmb, Mfge8, Afmid, Gdf3, Fam177a, Tmod1, Cd4, Gm12693, Camta1, Mr1, Ighm, Naprt, Gm10335,
Rora, Zfp940, Zfp113, Pcx, P2ry12, Cd33, Hpse, Gstm2, Dnaaf3, Stard10, Fabp5, Mertk, Pir, Prdm16, Tbc1d12, Sox4, Camk2b, Copz2, Septin5, Antkmt, Cavin1, 3830403N18Rik, Zfp455, Lzts2, Prr15,
Pdlim4, Apoc2, Myo6, Fcgrt, Rab34, Serinc5, Gm15429, Tmem267, Enpp2, Sgms2, Hoxb3, Fabp4, B3gnt3, Acp5, Ahcyl1, Chd3, Rd3, GM43796, Zfp458, Tcp11l2, Srsf11, Trpv4, Gm10232, Itm2a, Cd63,
Ccni, Tle2, Laptm4b, Miga1, As3mt, Chmp2b, Gm6560, Cep43, Smim24, Guca1a, Scpep1, Ube2q2, Phf20, Mtcp1, Specc1l, RP23-145I16.3, Gpalpp1, Fgf11, Folr2, Naga, Gm3695, Gm18537, Xlr4c, Fxyd2, Gm20056,
Scamp1, Pias2, Il11ra1, Vill, Rab5b, Kxd1, Macroh2a2, Srp54b, Cd22, Ubxn7, Nedd4, Abca3, Dok4, Spats2, Gm14324, Med4, Fahd2a, Fam234a, Dcn, C4b, Selenom, Gm12164, Efemp2, Dtx3, Srp54a,
Gstm5, Nr1d1, Twf1, Mgst2, C1qtnf6, Sacm1l, Mt1, Nxpe5, Pld3, Scd2, Cd36, Nucb1, Mettl15, Mylpf, Tspyl3, Snx13, Ganc, Neurl2, Fmo1, Zfp1, Got1, Lrrc58, Cnrip1, Cpq, Hspb6,
Tcn2, Smim13, Nmb, Socs6, Fkbp7, Ank2, BC005561, Mroh1, Acbd5, Zfp563, Pcdhgb6, Xlr4b, Rasgrp2, Fam177a2, Iqgap2, Rsph3b, Bbs7, Gm21985, Gm2a, Pja2, Rnd2, Slc5a3, Aph1c, Rab13, Eno2,
Men1, G430049J08Rik, Ctsa, Bmpr1a, Ppp1ccb, F7, Usp33, Dynlt1-ps1, Lonrf1, Dcaf1, Psma8, Pcyox1, Mospd2, Zbed6, Bcorl1, Gsta3, Gdpd1, Krabd3, Ppbp, Peli3, Bkgd, Cfap126, Ttbk2, Selenop, Sidt2,
Zbtb10, Gm20716, Zfp473, Yy2, Hltf, Mysm1, Cul4b, Eya4, Calcoco1, Serping1, Mapk3, Col1a1, Gstp1, Fstl1, Thbd, 2210408I21Rik, Xlr3b, Gm5559, Gm6741, Nfia, Cmc4, Pink1, Col1a2, Pltp, Lamb2

Study: GSE129961
